Organism: Homo sapiens
Source: Enrichr library HDSigDB Human 2021
Set type: gene signatures collected for Huntington's disease research
Resource: https://www.hdinhd.org/

Genes (1551):
AAR2, AARS2, AASDH, ABCC8, ABCF2, ABCF2-H2BK1, ABHD14B, ABHD17C, ABHD18, ABHD8, ABTB1, ACAD10, ACAD11, ACADSB, ACBD4, ACER2, ACOT11, ACOT7, ACOX3, ACSL3, ACSS1, ACTN2, ACVR1, ACVR2A, ACYP1,
ADA, ADAMTSL1, ADAMTSL2, ADAMTSL4, ADAR, ADCY1, ADCY4, ADCY6, ADH5, ADI1, ADPGK, ADRA1A, ADRA1D, AFAP1L2, AFF4, AFTPH, AGAP2, AGBL5, AGRN, AGTRAP, AIG1, AIMP2, AKIRIN1, AKR1A1, AKT2,
ALAS2, ALDH1L1, ALDH1L2, ALG10, ALG10B, ALG14, ALOX12, AMELX, AMELY, AMFR, AMIGO1, ANAPC1, ANGEL1, ANGEL2, ANGPT1, ANK3, ANKDD1B, ANKMY2, ANKRD23, ANKRD27, ANKRD34A, ANKRD35, ANKRD44, ANKZF1, ANO4,
ANXA4, AOPEP, AP1AR, AP4B1, APBB3, APEX2, APOD, APOE, APP, ARFGAP2, ARFGEF2, ARFIP2, ARHGAP24, ARHGAP44, ARHGEF10, ARHGEF10L, ARHGEF4, ARID5A, ARID5B, ARL6IP5, ARMH4, ARRDC3, ARRDC5, AS3MT, ASS1,
ASTN2, ATAT1, ATG16L1, ATG4D, ATOH8, ATP13A1, ATP13A5, ATP1A2, ATP1A3, ATP1B2, ATP1B4, ATP8A2, ATP9A, ATPSCKMT, ATRNL1, ATXN10, ATXN7L3, AVIL, AXIN1, B3GAT1, BAG3, BAIAP2, BARD1, BBOF1, BCL10,
BCL7A, BCL9L, BGN, BICD2, BICRA, BLOC1S4, BLOC1S6, BMP3, BNIP3, BPHL, BPNT1, BRCA1, BRD3, BRSK1, BTG1, BZW2, C2CD2, CA10, CA14, CA4, CABLES2, CACNA2D2, CACNA2D4, CADM1, CALM1,
CALM2, CALM3, CALML3, CAMK1, CAMK1D, CAMK2B, CAMK2D, CAMK2G, CAMKV, CANT1, CAPN5, CAPN7, CAPZA2, CAPZB, CARMIL1, CASP12, CASR, CAT, CATSPER2, CATSPER4, CBFB, CBX4, CCDC110, CCDC57, CCDC85A,
CCM2, CCN1, CCND3, CCNDBP1, CCNI, CD109, CD209, CD276, CD46, CD68, CD82, CDC14B, CDC14C, CDC27, CDC37L1, CDH1, CDH3, CDIP1, CDK14, CDK19, CDKL1, CDKL2, CDKL3, CDKN1B, CDKN2C,
CDNF, CDS1, CEACAM1, CEACAM21, CEACAM5, CEACAM6, CEACAM7, CELF2, CELSR3, CENPN, CEP126, CEP128, CEP20, CEP78, CEP85, CEPT1, CETN3, CFH, CHAC1, CHM, CHMP2B, CHN2, CHRDL2, CHRFAM7A, CHRNA4,
CHRNA7, CHRNA9, CHRND, CHST11, CILK1, CILP, CIMAP1C, CIMAP3, CISH, CITED1, CITED4, CKMT1A, CKMT1B, CLCA1, CLDN1, CLDN19, CLDND1, CLEC18A, CLEC18B, CLEC18C, CLIP3, CLK2, CLSTN2, CLU, CMBL,
CMC2, CMPK2, CMTM6, CNNM2, CNTNAP2, CNTNAP4, COASY, COL14A1, COL4A1, COL5A1, COL7A1, COMTD1, COPRS, COQ10B, COQ8B, CORO2B, CPD, CPEB1, CPEB2, CPNE2, CPNE3, CPPED1, CPSF1, CPSF4, CRCP,
CREBL2, CRIM1, CRIP3, CRMP1, CROT, CRTC2, CSDE1, CSPG4, CST6, CTNNA3, CTR9, CTSK, CUL7, CUX2, CXADR, CXCL16, CYB5D2, CYB5R5, CYP20A1, CYP26B1, CYP46A1, CYP4F22, CYP7B1, CYTH1, DAB2,
DACT2, DAGLB, DARS2, DBT, DCAF12, DCAF12L1, DCAF12L2, DCAF5, DCAF7, DCDC2, DCK, DCLRE1A, DCUN1D2, DDB2, DDIT3, DDX31, DDX3X, DDX3Y, DDX60, DEUP1, DGKA, DGKZ, DGLUCY, DHCR7, DHDDS,
DHDH, DHX9, DIAPH1, DIP2B, DIPK1B, DIXDC1, DKC1, DKK3, DLG4, DMAC2, DMPK, DNAJA4, DNAJB2, DNAJB9, DNAJC1, DNAJC3, DNAL4, DNASE1, DNASE2B, DNM1, DNMT1, DOT1L, DPP8, DPP9, DRC8,
DRC9, DRGX, DROSHA, DSCAM, DSTN, DTD1, DTX3L, DUS2, DUS4L, DUSP18, DUSP23, DUSP3, DUSP5, DUSP7, DUSP8, DVL3, DYRK1B, DYRK2, DZANK1, E2F2, EBP, EDEM1, EDNRA, EED, EEF1AKMT2,
EEPD1, EID2, EIF1AX, EIF1AY, EIF2S1, EIF3A, EIF4EBP2, EIF4EBP3, ELK4, ELN, ELOVL5, ENAH, ENOX2, ENPP5, ENPP6, ENTPD6, EPAS1, EPC2, EPHB6, EPM2A, EPN2, EPPK1, EPS8, ERBB2, ERGIC1,
ERGIC2, ERLIN1, EVC, EVI2A, EXOC2, EXOC3L4, EXPH5, EXT2, F3, F8A1, F8A2, F8A3, FAAP20, FAAP24, FAF1, FAF2, FAM107B, FAM110A, FAM117A, FAM131C, FAM13B, FAM167A, FAM171B, FAM174C, FAM186B,
FAM234B, FAM241B, FAM50A, FAM78A, FAM78B, FARP1, FASN, FBLN5, FBRSL1, FBXL14, FBXL15, FBXL20, FBXL22, FBXL5, FBXO21, FBXW5, FCER1A, FCHSD1, FECH, FEZ2, FGFRL1, FGL2, FHL1, FHL2, FHOD1,
FHOD3, FIGNL1, FLNC, FLOT1, FLVCR2, FLYWCH1, FMO5, FNDC3A, FNDC5, FNTA, FOLH1, FOLH1B, FOLR1, FOSL1, FOXD1, FOXO4, FPGT, FREM2, FRMD4B, FRMD5, FSTL3, FUBP1, FUNDC1, FUS, FZD1,
FZD5, G6PC3, GABPB1, GABRE, GABRG1, GALNT17, GALNT7, GANC, GATA2, GBE1, GBP4, GBP7, GCA, GCH1, GCK, GDPD1, GDPD5, GFI1, GFOD2, GFPT2, GGA2, GGH, GIPC3, GJA4, GJB1,
GLI2, GLI3, GLIS3, GLOD4, GNA12, GNAI1, GNAL, GNL3L, GOLGA5, GOLGA7B, GOLIM4, GORASP1, GOSR2, GOT2, GP1BA, GPCPD1, GPD2, GPLD1, GPR137, GPR146, GPR176, GPR27, GPRC5C, GPT2, GPX3,
GRAMD2B, GRAMD4, GRB14, GREM2, GRIN3B, GRINA, GRK5, GSDME, GSR, GSTA1, GSTA2, GSTA3, GSTA5, GSTCD, GSTM1, GSTM2, GSTM5, GTF2IRD1, GULP1, GYS1, H2BC13, H2BC5, HACD3, HADHB, HAS1,
HBP1, HCFC1R1, HCN2, HCN4, HDAC10, HDAC11, HDAC8, HECA, HELB, HEXD, HGSNAT, HIF1AN, HIP1R, HIRIP3, HIVEP1, HK2, HLX, HNRNPAB, HOMER1, HOXA10, HOXA11, HOXB5, HOXC10, HOXC11, HOXC9,
HOXD10, HR, HSD3B7, HSDL1, HSDL2, HSP90AA1, HSP90AA4P, HSP90AB1, HSP90AB3P, HSPA2, HSPA5, HSPA8, HSPB1, HSPB6, HTRA1, HTRA4, IAH1, ICAM4, ID4, IDH1, IDS, IFIT2, IFIT3, IFNGR2, IFT25,
IFT81, IGBP1, IGBP1C, IGF1, IGF2, IGFBP2, IGFBP3, IGFBP5, IGFLR1, IKZF4, IL12RB2, IL1RAPL2, IL33, IL6ST, INF2, INHA, INO80C, INPP1, INPP4A, INPP4B, INPP5A, INPP5J, INSIG1, INSIG2, INSYN2B,
IP6K3, IPPK, IQCJ-SCHIP1, IRF5, IRGQ, IRS1, IRX3, ISCU, ISOC1, ITCH, ITGA10, ITGA5, ITGA7, ITGAV, ITGB5, ITM2C, ITPRID2, IWS1, JAK3, JUN, JUNB, KANSL1L, KAT2B, KATNA1, KATNAL1,
KBTBD4, KCNA2, KCNA6, KCNAB1, KCNF1, KCNH2, KCNJ3, KCNK5, KCNN2, KCNN3, KCNQ3, KCNQ4, KCNS3, KCNT2, KCNU1, KCP, KCTD10, KCTD4, KCTD6, KHK, KIAA0513, KIAA0930, KIAA1217, KIDINS220, KIF11,
KIF2A, KIFAP3, KIFC1, KLC2, KLC3, KLF7, KLHL23, KLHL32, KLHL34, KLHL36, KLHL8, KPNA1, KPNA3, KRT222, KRTDAP, L2HGDH, L3HYPDH, LAMA5, LAMB2, LAMB3, LAMC1, LAMC2, LAMP2, LANCL1, LAPTM4B,
LBR, LGALS8, LGR4, LGR6, LHX2, LIMD1, LINGO1, LINGO3, LINS1, LMCD1, LMO1, LMO4, LMO7, LMOD1, LMOD2, LNPK, LNX1, LONRF1, LONRF2, LPCAT2, LPIN1, LPIN3, LRP11, LRP3, LRPPRC,
LRRC20, LRRC24, LRRC3B, LRRC4, LRRK1, LSM14A, LSR, LTA4H, LTBP1, LTBP3, LYNX1, LYNX1-SLURP2, LYRM4, LZTS1, LZTS3, MADD, MAFB, MAGED2, MAGOH, MAGT1, MAMDC4, MAML3, MANBA, MANEAL, MANF,
MANSC1, MAOA, MAOB, MAP1A, MAP1B, MAP2K3, MAP2K6, MAP3K12, MAP7D3, MAPDA, MAPK14, MAPK3, MAPK8IP3, MAPKAP1, MAPKAPK5, MARCHF4, MARCHF7, MARCHF9, MARK1, MARK2, MAS1, MB21D2, MBNL1, MBOAT2, MCAM,
MCHR1, MCM3, MDM2, ME1, ME2, MECR, MED20, MEF2A, METTL27, MEX3C, MGLL, MGST1, MID1IP1, MID2, MIEF1, MIER2, MINDY1, MIOS, MKKS, MLH3, MLLT1, MMD, MMP16, MMP2, MMP23B,
MMP9, MN1, MND1, MOB1A, MOB2, MOGS, MON1B, MORC1, MORC2, MRC1, MRNIP, MRPS14, MS4A6A, MS4A6E, MSH6, MSR1, MSRB1, MTA3, MTAP, MTARC2, MTCL1, MTMR6, MTPN, MTRR, MTSS2,
MTX2, MUC1, MUC4, MVB12B, MYBPH, MYCBP, MYH1, MYH10, MYH6, MYL2, MYLK3, MYMK, MYO1A, MYO1B, MYO5A, MYO5B, NAA16, NACA, NACC2, NAE1, NAPRT, NARF, NAV3, NBN, NBR1,
NCALD, NCAM1, NCKAP1, NDEL1, NDRG1, NDRG3, NECAP2, NECTIN1, NEDD9, NEFM, NEIL2, NEK7, NES, NEU2, NF1, NFAM1, NFATC2, NFKBID, NFRKB, NGEF, NGLY1, NHSL1, NIPA1, NKAIN1, NLGN1,
NLN, NMD3, NMI, NOCT, NOL10, NOSTRIN, NOTCH3, NOVA2, NPEPL1, NPHP4, NPPA, NQO1, NR1H2, NR4A2, NRAP, NRG4, NRGN, NRIP1, NRTN, NSG1, NSUN3, NSUN6, NTAQ1, NTNG1, NTNG2,
NUDT16, NUDT5, NUDT6, NUP133, NUP188, NUP214, NXN, OBSL1, OCIAD2, ODC1, ODF2, ODR4, OGA, OGDHL, OGN, OLFM2, OPN1SW, OPTN, ORC2, ORC3, OSBPL10, OSBPL3, OSBPL6, OSTF1, OXNAD1,
OXTR, P2RY1, PACS1, PAFAH1B3, PAIP2B, PALM2AKAP2, PAQR3, PAQR7, PAQR8, PAQR9, PARD3B, PARM1, PARP12, PBX2, PCBP3, PCBP4, PCDHB14, PCDHB4, PCDHB5, PCDHB6, PCMTD1, PCYOX1, PDE10A, PDE1B, PDE4B,
PDE8A, PDGFRB, PDLIM7, PDRG1, PDXDC1, PDXDC2P, PEA15, PEG3, PELI2, PELI3, PENK, PER2, PERP, PFKFB3, PGAP6, PGC, PGGT1B, PGM5, PHF19, PHF20L1, PHF21A, PHKA2, PHLDA3, PHRF1, PHYHD1,
PHYKPL, PI16, PI4K2B, PIGC, PIGO, PIGQ, PIK3CB, PINK1, PIP5K1B, PITHD1, PKDCC, PKHD1, PKN2, PKP2, PLA2G12A, PLA2G6, PLA2G7, PLCB4, PLEK, PLEKHA5, PLEKHA6, PLEKHB2, PLEKHO1, PLGRKT, PLIN4,
PLIN5, PLK5, PLPP3, PLSCR4, PLXDC1, PMEPA1, PMF1, PMF1-BGLAP, PMS2, PNRC1, POC1A, POFUT4, POLI, POLK, POLQ, POLR1B, POLR2M, POM121, POM121B, POM121C, POMK, POU6F1, PPARGC1B, PPM1E, PPM1N,
PPP1CB, PPP1R14B, PPP1R3C, PPP2R2A, PPP2R5B, PRC1, PRDM4, PRELID3B, PREPL, PRICKLE1, PRICKLE3, PRIMPOL, PRKAB1, PRKAB2, PRKAG1, PRKAG2, PRKAR2A, PRKCD, PRKCI, PRKCZ, PRKD1, PRMT3, PROSER1, PROSER2, PROSER3,
PRR12, PRRC1, PRRG3, PRRT1, PSAP, PSCA, PSG1, PSG3, PSG4, PSG6, PSG7, PSG8, PSG9, PSKH1, PSMC6, PSPC1, PTHLH, PTK2, PTK7, PTPA, PTPN14, PTPRD, PTPRZ1, PTTG1IP, PUM3,
PYROXD1, QSOX1, RAB10, RAB11FIP5, RAB12, RAB23, RAB30, RAB42, RAB6A, RAB6C, RAB6D, RABGAP1L, RABGEF1, RABL2A, RABL2B, RAC1, RACGAP1, RAD51AP1, RAD52, RAP1GDS1, RAPH1, RARB, RARS2, RASGEF1B, RASL11B,
RASSF5, RBAK, RBCK1, RBFOX1, RBL2, RBM10, RBM38, RBM4, RCAN1, RCN3, REC8, RELCH, RELT, RETREG3, RETSAT, RFC3, RFESD, RFTN1, RGL2, RHBDD1, RHBDL1, RHOJ, RHPN2, RHPN2P1, RIOK3,
RIPOR1, RIPOR2, RNASE2, RNASE3, RNF11, RNF115, RNF123, RNF130, RNF168, RNF214, RNF225, ROCK2, ROM1, RPL34, RPRD1B, RPS3A, RPS6KA3, RPS6KC1, RRAD, RRP12, RSAD2, RSRC1, RTEL1, RTKN, RTL1,
RTN3, RUFY3, RUSC2, RXRA, RXRG, SAC3D1, SACK1D, SACK1H, SAMD1, SAP130, SAP30, SARAF, SARS2, SAT1, SAV1, SBK1, SC5D, SCAMP4, SCD, SCHIP1, SCLT1, SCN1B, SCRN3, SCUBE1, SCUBE2,
SDC2, SDSL, SEC16A, SEC22B, SEC23B, SEC24B, SELENOT, SEMA4D, SEPHS2, SEPTIN10, SEPTIN7, SERINC3, SERINC4, SERPINB1, SERPINE1, SERPINE2, SFRP2, SFRP5, SFSWAP, SFXN4, SGO2, SGPP1, SGSM2, SH3BP5, SH3BP5L,
SH3GL3, SH3RF3, SHANK3, SHBG, SHC4, SHLD2, SHMT1, SIDT1, SIGIRR, SIGLEC1, SIGLEC24P, SIGLECL1, SIKE1, SIRAL1, SLC15A4, SLC16A13, SLC16A2, SLC16A6, SLC16A7, SLC19A1, SLC22A4, SLC22A5, SLC22A7, SLC23A3, SLC24A2,
SLC25A22, SLC25A36, SLC25A39, SLC25A51, SLC25A52, SLC26A6, SLC27A1, SLC2A9, SLC30A4, SLC35A2, SLC35A3, SLC35F1, SLC37A1, SLC38A3, SLC39A13, SLC3A1, SLC40A1, SLC43A2, SLC44A2, SLC45A3, SLC46A3, SLC47A1, SLC47A2, SLC60A2, SLC68A1,
SLC6A13, SLC7A1, SLC7A5, SLC7A6, SLC9A2, SLC9B2, SLC9D1, SLCO5A1, SLIT3, SLN, SMAD2, SMAD3, SMARCD3, SMC4, SMG5, SMIM12, SMNDC1, SMOC1, SMOX, SMPDL3B, SMURF2, SMYD5, SND1, SNRNP25, SNTB1,
SNTB2, SNX3, SNX5, SORBS1, SORT1, SOSTDC1, SOX13, SOX4, SOX9, SP2, SP3, SPATA24, SPATA33, SPECC1, SPICE1, SPOCK2, SPRED3, SPRY4, SPSB1, SPSB2, SREBF1, SREBF2, SREK1, SRPK2, SRPRA,
SRRM1, SRXN1, SSR1, SSR3, SSX2IP, ST3GAL2, ST3GAL5, ST6GALNAC4, STAB2, STC2, STK32B, STK39, STMN2, STOM, STRAP, STRBP, STRN4, STXBP3, STYXL2, SUB1, SULF2, SUN2, SUSD6, SV2A, SYN2,
SYNJ2, SYT3, SYT9, SYTL1, TAB2, TAC1, TACC2, TACO1, TAF12, TAF15, TAFA5, TALDO1, TAMM41, TASP1, TATDN2, TBC1D1, TBC1D17, TBC1D2, TBC1D22A, TBC1D32, TBP, TBX18, TCF19, TDRD6, TDRKH,
TECR, TEDC2, TELO2, TFB2M, TFCP2, TGM4, TH, THBS3, THEM6, TIAM1, TIAM2, TIFA, TIMM22, TIMM9, TIPARP, TJAP1, TLCD5, TLE4, TLR3, TLR5, TLR7, TM4SF1, TMC7, TMCC2, TMEM100,
TMEM106C, TMEM109, TMEM127, TMEM132A, TMEM135, TMEM143, TMEM150C, TMEM165, TMEM185A, TMEM192, TMEM201, TMEM209, TMEM237, TMEM253, TMEM266, TMEM267, TMEM268, TMEM41B, TMEM44, TMEM51, TMEM62, TMEM63B, TMEM64, TMEM65, TMEM86A,
TMEM87A, TMEM8B, TMPRSS13, TMTC4, TMUB1, TNFAIP1, TNFAIP2, TNFAIP8, TNFRSF21, TNIP1, TNNI3, TNNT1, TOP1, TOR1B, TP73, TPM1, TPM2, TPM3, TPPP, TPRA1, TPRG1L, TPX2, TRAF2, TRAF3, TRAP1,
TRAPPC14, TRAPPC5, TRAPPC6B, TRIM16, TRIM16L, TRIM46, TRIM7, TSKS, TSLIG1, TSNAX, TSPAN14, TSPAN4, TSPAN5, TTC21B, TTC39C, TTC9, TTI2, TTLL11, TTYH3, TUBB6, TUSC1, TWF1, TXNDC11, TXNRD1, UBA3,
UBAC2, UBAP1, UBAP2, UBE2E3, UBE2G2, UBE2J1, UBE4A, UBE4B, UBL3, UBL4A, UBTD2, UBXN2A, UCHL1, UCKL1, UCP2, UGDH, UHRF2, UNC119, UNC5A, UNK, URGCP, USF1, USH1C, USP21, USP25,
USP28, USP53, USP54, UVRAG, VAMP1, VAPA, VASP, VBP1, VEGFD, VMA22, VPS33B, VPS36, VPS54, VPS72, VRK3, VSIG4, VTI1A, VWA1, VWA3A, WAPL, WDPCP, WDR11, WDR13, WDR41, WDR48,
WDR91, WFIKKN2, WFS1, WNT9A, XBP1, XDH, XIRP1, XRCC2, XRCC5, YDJC, YIPF4, ZBED3, ZBTB33, ZBTB4, ZBTB7B, ZC3H6, ZCCHC17, ZCCHC9, ZCWPW1, ZDHHC18, ZFAND2A, ZFAND3, ZFAND4, ZFP57, ZFPM1,
ZFPM2, ZFR2, ZFYVE1, ZGLP1, ZHX1, ZMIZ1, ZMYM2, ZMYM6, ZNF18, ZNF24, ZNF274, ZNF280B, ZNF335, ZNF385B, ZNF444, ZNF454, ZNF467, ZNF503, ZNF579, ZNF639, ZNF654, ZNF710, ZNF784, ZNF827, ZP2,
ZRANB3

Gene list: Expression In Quadriceps Muscle Of 16 Wk Mbnl1 KO Myotonic Dystrophy Mice GSE39911
Study: GSE39911
